Gene list: RB1
Species: Homo sapiens
Database: Harmonizome dataset LINCS L1000 CMAP CRISPR Knockout Consensus Signatures
Description: retinoblastoma 1. The protein encoded by this gene is a negative regulator of the cell cycle and was the first tumor suppressor gene found. The encoded protein also stabilizes constitutive heterochromatin to maintain the overall chromatin structure. The active, hypophosphorylated form of the protein binds transcription factor E2F1. Defects in this gene are a cause of childhood cancer retinoblastoma (RB), bladder cancer, and osteogenic sarcoma. [provided by RefSeq, Jul 2008] (NCBI Entrez Gene Database, 5925)
Link: https://ncbi.nlm.nih.gov/gene/5925
Set type: gene perturbation
Association: gene-gene associations by differential expression of gene A following perturbation of gene B
Measurement: gene expression by L1000 assay

Increased expression (249):
GNAS, SSBP2, RRAGA, TFPI2, PEG10, AMIGO2, KRT7, DYNLL1, PAN2, DNAJA3, TNS3, FN1, NPY1R, LDOC1, TENT5A, KANK1, BCHE, FIS1, TIMP3, ASPN, JMJD6, PKD1P1, PNN, PTK2, MXRA7,
GRIA2, HPGD, LUM, ARHGAP29, ZDHHC6, IRS2, TCF4, WDR7, TGFBI, CA2, STK26, SLC20A1, TGFB1I1, TM4SF1, CYTL1, TNFRSF10B, COL16A1, CTSK, NPIPA1, HMOX1, TSPAN4, CCL19, SCUBE2, SMAD7, CXCL13,
ADGRF5, SCGB2A2, HHEX, PLEC, XIC, USP7, PLAAT3, ESF1, TPSAB1, WDR26, ETS2, PILRB, SLC24A3, CST6, SLC38A1, PLK1, TXNL4A, AMDHD2, GDF15, PIEZO1, COL6A2, SOX11, IDH3B, SLC75A1, MPRIP,
MMP1, HOPX, RELB, ODC1, IRS1, PFN2, CSAD, CDK2AP1, PRP4K, ITGA3, ARPP19, POU2AF1, OLFML2A, NEAT1, MIA, SLC19A2, PTP4A3, MATN2, PLXNA2, CCNA2, SQLE, NR0B1, EMP1, SLC30A1, GOLGA4,
PNMA8A, CCNL2, INPPL1, TXLNA, KRT17, RFTN1, RGS16, RGS5, GJA1, SGCE, SH2B1, MMP11, SCAF4, SERPINA5, MIR22HG, PXDC1, COL4A6, CHAC1, LMO3, TNFRSF12A, ATP2A2, IFI44L, THOC2, LRIG1, HSPA1A,
CXCL9, ANKRD11, TRIO, AKR1B1, RBBP6, GNG11, ZNF512B, UBR4, PLD3, ELF5, S100A2, ECM1, PPP1R14B, BTBD3, GNB2, EDRF1, MICAL2, SETD5, STIP1, LAMB2, SAMD4A, PDHX, LRPAP1, INHBB, CLGN,
KLC1, FGFR1, CCN2, MAGED1, ASNS, FABP4, NXN, VEGFC, FARP1, PCDH9, YBX1, UBL3, NVL, HACD1, BTG2, DCLK1, KANK2, RCL1, SNRNP70, METTL3, TASOR2, RPL10, OTUD4, COL7A1, ID3,
SCRIB, WT1, PLCE1, OGN, INHBE, LAMB1, AKAP9, OAS3, MAP4K5, GOLGA8A, VEGFA, CPE, DSP, STX16, MBL2, SKIC2, SYCP2, FKBP11, CNIH4, PCDH17, SLBP, ARFGAP3, CPSF1, PDZRN3, RAB38,
PHF10, CNN3, SLC39A6, RANBP6, QPCT, AGO3, INPP5A, SCGB1D2, PMP22, MORC2, ZBTB40, MET, CYC1, MPPED2, CYB5A, LMNA, JCHAIN, DPT, BAZ2A, NSUN5P1, NOAZFP, CP, KLHL41, NPIPB3, CUL3,
KRT14, SCEL, GAA, IGFBP5, CHD4, NKTR, COL5A2, GPRC5B, PLAAT1, ARHGEF7, MYBL1, EDNRA, NARS1, COL6A1, MBD1, NFIB, PLXDC1, DNAJA1, DENND5A, BTAF1, SOBP, HELZ, ST3GAL5, RPS27L

Decreased expression (249):
LCN2, S100A9, PDZK1IP1, AKAP8, S100A8, STAT3, MMP12, LTF, CHEK2, IFITM1, HS2ST1, TCN1, TXNIP, PAK1, RARRES1, S100A7, GCA, KRT19, MAL, RHOB, AOC1, CLDN10, GUCY2C, PI3, NTS,
SYNGR3, CEMIP, GLUL, CDH3, OLFM1, LY75, LTBP1, CALB1, SLC3A1, CXCL8, GLOD4, SELENBP1, IDH2, VNN1, SPINT2, TSPAN1, IFITM2, PUDP, SPRR3, AK4, TNFAIP3, FXYD3, PCSK1N, TFF3, IL2RG,
ASH2L, FABP6, RPS4Y1, CEBPA, IL7R, FGFR3, SSBP3, GTPBP8, F2RL1, CYBA, PTPRN2, HEPH, CEACAM5, DHRS9, HIP1, LYN, CES1, RRM2, PDP1, RNASE6, MAP2K6, ZNF140, DCXR, HNMT, ANGPT1,
DMD, SKAP2, CASP4, DAZAP2, HCLS1, HBB, TPD52L1, AGA, CASP1, NMRK1, PRUNE2, WFDC1, HILPDA, BMP4, FAR2, B3GNT2, GALNT6, AMACR, CSRP3, NDFIP1, TMEM14A, OXA1L, NEFH, TST, IL1R1,
RBM3, NDRG1, H2AC25, CTSS, HCP5, ADM, ALOX5AP, VSNL1, KLK6, CDCP1, WFDC2, DACH1, P2RX5, EVI2A, RAB11FIP1, SLC6A8, CAMK2N1, BCL11A, ZNF423, DEPTOR, OLFM4, TMPRSS4, ALDH1A1, GPX2, NUDT4,
CRYL1, S100A12, NHERF1, PRKAR2B, LYZ, CYTIP, IL1R2, LIMA1, VIPR1, RNASET2, CARMIL1, MYB, PTHLH, ANXA1, CRABP1, MMD, SLC22A4, ALPL, EFNA1, NELL2, TP53, ZFP36L2, RTN2, PELI1, ACVR1B,
IRF6, PITPNC1, CRYM, BNIP3L, MCOLN1, PROM1, TFF1, BTNL8, PSME1, TMEM176A, BIK, ABHD10, DHRS3, HLA-DOB, TFDP2, TBC1D15, JPT2, ADD3, METTL9, TRIM68, NTRK2, PCTP, MED7, GBA3, S100P,
GPR137B, OSMR, YPEL5, RCBTB2, RESF1, ALDH3B2, ERLIN2, SLC2A3, FYB1, CPQ, DENND1B, CORO1C, CALML4, ITGAE, CASP10, PTGER4, P3H2, SOSTDC1, SAT1, LDLRAP1, FPR1, CD48, IGBP1, PRKACB, TCEAL1,
IFI16, LEPR, ASRGL1, STAT5A, PCYOX1, GSTK1, ZNF468, PQBP1, SNX11, BPGM, ETFB, MGST3, RWDD3, SLA, ENC1, FZD10, HTATIP2, ADAP1, CNOT4, CDC42, CD3E, BCL2L14, ATG5, CD1B, MYCN,
SMC1A, BIN1, SH3YL1, PIR, ELL2, MAP3K5, NIT2, YIPF5, PSTPIP2, CSGALNACT1, DMBT1, ENPP2, PADI2, MCTP1, PENK, IL7, GIPC2, SRGN, LY96, ACOX2, SYNGR2, MPO, AZIN1, ADGRE1
